# Nafamostat (mesylate)_LS 180

Organism: Homo sapiens
Source: Harmonizome dataset Tahoe Therapeutics Tahoe 100M Perturbation Atlas
Set type: drug perturbation
Association: gene-drug perturbation associations by differential expression of gene following drug perturbation
Measurement: gene expression by RNA-seq

Nafamostat (mesylate) perturbation in LS 180 cell line (Tahoe Therapeutics)

Increased expression (100):
CEMIP, DSPP, HSP90AB1, SLC12A2, DSCAM, RPL4, EZR, TNFRSF10B, NPM1, PDIA4, OGA, SPTBN1, RBM39, HSPA5, RNF43, ITGA6, HSP90B1, TGFBR2, FTH1, TNS4, ZNF292, CDH17, RPS2, CDC42BPA, CANX,
LMO7, EREG, EHF, NEBL, EIF3A, MDM2, PRRC2C, KCNK1, FAT1, KDM3A, CLCN3, PRAG1, SOX9, PRELID2, ARL6IP1, H1-0, GPRC5A, CEMIP2, HDLBP, KIF5B, ATXN1, TRIM2, DERA, USP6NL, GOLGA4,
EEF2, RBM25, NEK7, HSD17B12, EIF4B, SET, SHROOM3, TIPARP, STT3B, TNKS, ARHGAP32, TPM3, TBC1D5, SPRED1, RPS18, PTPRR, SCD, PDZD8, TM9SF3, PCDHB16, CADPS, NIPBL, MED13L, EPRS1, PARP4,
HNRNPA1, TMTC2, EPCAM, MON2, RHPN2, SRRM1, GAK, PTEN, EXOC1, SHB, CUL3, DNAJC5, PPP2R2A, FOS, PTBP3, SLCO1B3, PCM1, CSNK1A1, RPL18, GIGYF2, ETNK1, ARB2A, ARL15, SYNGAP1, RRBP1

Decreased expression (100):
- GAPDH (glyceraldehyde-3-phosphate dehydrogenase)
- TMSB10 (thymosin beta 10)
- TPT1 (tumor protein, translationally-controlled 1)
- MUC6 (mucin 6, oligomeric mucus/gel-forming (gene/pseudogene))
- RPS6 (ribosomal protein S6)
- PTMA (prothymosin alpha)
- ACTG1 (actin gamma 1)
- RPL35A (ribosomal protein L35a)
- RPS8 (ribosomal protein S8)
- MUC5AC (mucin 5AC, oligomeric mucus/gel-forming)
- FTL (ferritin light chain)
- NPSR1 (neuropeptide S receptor 1)
- RPS23 (ribosomal protein S23)
- TPM4 (tropomyosin 4)
- HSP90AA1 (heat shock protein 90 alpha family class A member 1)
- RPS29 (ribosomal protein S29)
- RPL31 (ribosomal protein L31)
- RPL9 (ribosomal protein L9)
- GMDS (GDP-mannose 4,6-dehydratase)
- RPS25 (ribosomal protein S25)
- RPS13 (ribosomal protein S13)
- RPLP2 (ribosomal protein lateral stalk subunit P2)
- POTEF (POTE ankyrin domain family member F)
- CD55 (CD55 molecule (Cromer blood group))
- RPS19 (ribosomal protein S19)
- TFF1 (trefoil factor 1)
- RPL37A (ribosomal protein L37a)
- NDRG1 (N-myc downstream regulated 1)
- RPS24 (ribosomal protein S24)
- VCL (vinculin)
- RPLP1 (ribosomal protein lateral stalk subunit P1)
- RPL19 (ribosomal protein L19)
- MT2A (metallothionein 2A)
- RPL7A (ribosomal protein L7a)
- RPS11 (ribosomal protein S11)
- S100A10 (S100 calcium binding protein A10)
- ATP5F1B (ATP synthase F1 subunit beta)
- PHLDA1 (pleckstrin homology like domain family A member 1)
- RPL34 (ribosomal protein L34)
- RPS21 (ribosomal protein S21)
- RPS10 (ribosomal protein S10)
- RPL11 (ribosomal protein L11)
- HMGA1 (high mobility group AT-hook 1)
- RPLP0 (ribosomal protein lateral stalk subunit P0)
- GREB1L (GREB1 like retinoic acid receptor coactivator)
- RPL8 (ribosomal protein L8)
- RPS15 (ribosomal protein S15)
- MYO1E (myosin IE)
- IER3 (immediate early response 3)
- RPL36A (ribosomal protein L36a)
- PDIA3 (protein disulfide isomerase family A member 3)
- S100A9 (S100 calcium binding protein A9)
- TUBB4B (tubulin beta 4B class IVb)
- P4HB (prolyl 4-hydroxylase subunit beta)
- RPS14 (ribosomal protein S14)
- PKM (pyruvate kinase M1/2)
- RPL23 (ribosomal protein L23)
- S100P (S100 calcium binding protein P)
- EGFR (epidermal growth factor receptor)
- DSTN (destrin, actin depolymerizing factor)
- RPL38 (ribosomal protein L38)
- TFF3 (trefoil factor 3)
- RPL15 (ribosomal protein L15)
- PPDPF (pancreatic progenitor cell differentiation and proliferation factor)
- MUC17 (mucin 17, cell surface associated)
- ATP1B1 (ATPase Na+/K+ transporting subunit beta 1)
- PSD3 (pleckstrin and Sec7 domain containing 3)
- EXT1 (exostosin glycosyltransferase 1)
- RPL28 (ribosomal protein L28)
- ALCAM (activated leukocyte cell adhesion molecule)
- S100A6 (S100 calcium binding protein A6)
- RPS17 (ribosomal protein S17)
- RPS27 (ribosomal protein S27)
- LDHA (lactate dehydrogenase A)
- PARD3 (par-3 family cell polarity regulator)
- BCAT1 (branched chain amino acid transaminase 1)
- COX4I1 (cytochrome c oxidase subunit 4I1)
- PDLIM5 (PDZ and LIM domain 5)
- PITPNC1 (phosphatidylinositol transfer protein cytoplasmic 1)
- KRT18 (keratin 18)
- MBNL1 (muscleblind like splicing regulator 1)
- AGR2 (anterior gradient 2, protein disulphide isomerase family member)
- RPS12 (ribosomal protein S12)
- DEK (DEK proto-oncogene)
- RPL7 (ribosomal protein L7)
- ENO2 (enolase 2)
- GNB1 (G protein subunit beta 1)
- FBXO11 (F-box protein 11)
- VDAC1 (voltage dependent anion channel 1)
- GRIN2B (glutamate ionotropic receptor NMDA type subunit 2B)
- RPS16 (ribosomal protein S16)
- F3 (coagulation factor III, tissue factor)
- SLC35F3 (solute carrier family 35 member F3)
- UQCRB (ubiquinol-cytochrome c reductase binding protein)
- SVIL (supervillin)
- TUBA1B (tubulin alpha 1b)
- KLK10 (kallikrein related peptidase 10)
- RPS5 (ribosomal protein S5)
- RPL37 (ribosomal protein L37)
- ZSWIM6 (zinc finger SWIM-type containing 6)
